Silenced gene: TRIT1
Species: Homo sapiens
Database: CM4AI KOLF21J CRISPRi Gene Perturbation Atlas, Harmonizome

Up-regulated genes (238):
TMEM151A, STRC, TDO2, SLC25A31, PRODH2, FRMD7, KRT15, DGKH, WFDC13, OLFM1, NSF, SLC22A11, PASD1, THSD8, SP5, DNAI7, SPEM1, CIMIP7, MILR1, SCRT2, OR14J1, TMEM86A, CD74, SPATA4, DRICH1,
CD79A, ARHGAP20, TMEM268, CLIP4, KLRB1, NEK4, MUC20, TPSD1, RANBP3L, PLEK2, AFM, LPAR2, PKD2L1, HUNK, CEBPE, CD5, RNF225, PRSS56, GALNTL5, C20orf202, SLFN11, CFAP61, OR56B1, H1-3, MAP3K8,
SOFU1, GLIPR1L2, PTGER1, LRIG2, EGR3, PSG1, MON1B, HSPB7, PCDHGB3, CHRNA1, ZNF485, ROPN1B, SYNE3, TBC1D26, LMX1A, CABP1, EHMT2, STMND1, VPS52, ATP5PO, NLRP3, SAMD11, CRYBB3, MSH2, OC90,
IL36R, PADI3, CLIC3, ATRNL1, TCHH, GC, GSC, PTPRT, WNT16, RLN1, AMER2, TPH1, SLC7A4, B3GNT6, LVRN, RGS8, GRID2, KDM4C, PSAPL1, LRRN4, ANGPTL7, R3HDM2, FEZF1, SLC39A2, SLC45A2,
GPR55, TRADD, LTB4R2, GPR150, FBXO40, PCDHGA11, TMEM65, HPN, LRRC73, GJA5, SLX1B, KRT20, XCR1, TTC9B, FAM221B, HSPA1L, PAPOLB, FRG2C, TCAP, OXT, CEACAM6, NT5E, TMEM150A, NIPAL3, ZNF475,
C1S, FMO3, SLC25A18, CD34, MARCHF4, HES2, STPG3, ZNF705D, HLA-DQA1, TNR, RGS18, MAGEA2B, CSTL1, TTN, GAD2, SQOR, CCBE1, TERB1, CEACAM16, SLC6A3, RIPPLY2, SRGN, MORN3, PRR12, UNC13C,
RANBP17, TRPC7, SLC6A18, ZIC4, FAM186B, SLC5A1, SYTL4, ARL5C, P2RX7, AWAT2, HSF4, LRRC61, NSUN5, SLITRK5, GPR85, PRCC, CFAP99, GABRD, DCT, NOG, GNAT3, LOC112694756, XKR3, NGB, CELF3,
AMER3, P2RX2, FAIM2, BDKRB1, TMEM276-ZFTRAF1, REP15, STAP1, CSAG1, CES4A, SMIM35, MGAT4D, INHBB, GPR52, GSC2, GPR21, RLBP1, SCG2, CLDN14, MUC16, CCR6, CHAD, USP32, SPINK6, KCNK3, GATA6,
NTRK1, DEFB134, GIMAP2, PTPN20, ANKRD30B, NOX3, WIPF1, KLK15, MYH7B, CYP26A1, TNFRSF19, ASAH2, SYT7, KCNK2, CHST7, SLC36A3, FOXD1, TRPM5, MAGEB17, LRRC46, CTRC, ZNF662, GLRA3, GH1, SPINT4,
LUZP4, GAL3ST2, CCDC190, HMGXB4, PKP1, OLFM2, CNTF, CDHR4, PTPRH, ACSL5, ABCC11, TUG1, FGF10
